Organism: Homo sapiens
Source: Harmonizome dataset LINCS L1000 CMAP Chemical Perturbation Consensus Signatures
Set type: small molecule perturbation
Association: gene-small molecule associations by differential expression of gene following small molecule perturbation
Measurement: gene expression by L1000 assay

Increased expression (1):
PARP2

Decreased expression (1):
- PIP4K2B (phosphatidylinositol-5-phosphate 4-kinase type 2 beta)

Gene list: SA-1455822
